# Irinotecan (hydrochloride)_hTERT-HPNE

Organism: Homo sapiens
Source: Harmonizome dataset Tahoe Therapeutics Tahoe 100M Perturbation Atlas
Set type: drug perturbation
Association: gene-drug perturbation associations by differential expression of gene following drug perturbation
Measurement: gene expression by RNA-seq

Irinotecan (hydrochloride) perturbation in hTERT-HPNE cell line (Tahoe Therapeutics)

Increased expression (100):
SERPINE1, HLA-B, MYH9, B2M, GBE1, FN1, EIF1, FAM13A, HLA-A, ACTG1, MDM2, KCNMA1, SRRM2, P4HB, COL6A2, TRIO, COL6A1, ADM, PRRC2C, ITGA5, TIMP2, SGIP1, SPARC, ASAP1, RPS6,
PAG1, BNIP3L, GOLGA4, TGFBI, TTC3, EEF1A1, VEGFA, ARHGAP21, HIPK2, RPS12, PCBP2, FNIP1, APOLD1, HIVEP2, STC2, TNS1, AXL, PITPNC1, UBR4, SETD5, POTEF, EEF2, PRELID2, MSN, REV3L,
AKAP9, HSPA8, TMF1, RPL37A, ENO2, HERC4, CDPF1, PDGFRB, RERE, RB1CC1, FMNL2, NPTX1, ANKRD11, NIPBL, HNRNPA1, LRRFIP1, LIMS1, SMYD3, FLNA, MYCBP2, WDR43, MGAT5, RPL11, LUC7L3, CREB3L2,
RNF150, PHF3, SEPTIN9, PLEKHA5, ADAM9, MINDY2, NBAS, PICALM, PGK1, DOCK5, CRIM1, ZNF292, LRRFIP2, DDB2, TPT1, KIRREL1, TAF15, NOTCH2, SON, SFTPA2, RPL23, DST, GALNT2, ARHGEF12, MKLN1

Decreased expression (100):
HSPA5, GAPDH, INHBA, HSP90B1, HMGA2, ERO1A, IER3, COL6A3, DCBLD2, FNDC3B, NALF1, ADGRB3, ABI3BP, CXCL8, ELL2, CD44, ADAMTS12, OXR1, STC1, FTL, MMAB, EMP1, MT2A, SOD2, COL1A1,
PLOD2, PTMA, PAPPA, RAI14, AKAP12, ASPH, PNRC1, DIAPH2, NAMPT, CANX, COL4A2, TFPI, ADAMTS16, CCDC102B, OSMR, ARF1, PTGS2, RPS24, RYBP, TIMP1, WTAP, HILPDA, FRMD4A, HIF1A, CALR,
GREM1, QKI, COL5A2, HMGB1, PLPP3, TRA2A, MMP14, RIGI, LHFPL2, IL6, KDM3A, PDIA4, PDE3A, P4HA1, ITGA1, H1-0, ZEB1, CCND1, MAP4K4, SRP72, PEAK1, SNX9, SMAD2, INTS6, VDAC1,
KLF6, SEPTIN11, RRBP1, UACA, SEL1L, MAGT1, CUL4B, ARHGAP26, CCDC47, YWHAB, AFF4, IFI6, HSPH1, PAMR1, ITGA2, KHDC4, MYO10, CD2AP, ERRFI1, NDRG1, PTX3, CAV1, NT5E, CAPZA1, DDX5
